# GABRP knockdown 96h A549

Organism: Homo sapiens
Source: Enrichr library L1000 Kinase and GPCR Perturbations
Set type: genes differentially expressed after knockdown, knockout, mutation or overexpression of the named gene
Resource: https://clue.io/

Up-regulated or higher (300):
HSPA9, USP8, ZNF639, FAM149B1, KIR3DL3, THNSL1, GPR6, OCLM, MYB, LILRP2, LRRTM4, FOXD3, GPR63, LOC647070, FAM224A, SLCO1C1, GOLGA6A, MSI1, RPS9, MCM3AP, POFUT2, ANKRD36BP2, FRAS1, STK10, TUBB4A,
FNDC3A, ZXDB, CYLC1, PDE4D, F9, POLR2F, SULT1B1, ADAM3A, CDC42EP1, MYL4, IL12B, STK3, ERG28, PRO2012, ADCYAP1R1, SIKE1, NOL7, ALDH1B1, IQCK, DRD1, CELA3A, CFAP46, GRIP1, ASMTL-AS1, TAPBPL,
LOC257152, REPS2, SLC2A11, MYCNOS, H6PD, ZNF518A, SNRNP27, ASGR1, KIRREL1, OR7E87P, BNC1, CDH7, IL18RAP, GALK2, VCPIP1, QPCT, IQCE, RNASE4, IFNA14, LINC01963, DHRS12, NKX3-2, PCDH11Y, LOC100134713, C2orf42,
ATP4A, KIAA0930, ACSBG1, MTCL2, NUPR1, GPC5, ODAD2, NUCLEOLIN, CYP2C19, NCK1, CMKLR2, DNAI4, NPHP1, DNAJC28, DIO2, HOXC5, SPAG11B, THEMIS2, FAM106A, SLC24A1, PIAS1, SORCS3, ACAP2, TMEM53, MFAP1,
RADX, TIGD6, F7, ANKRD46, ZNF638, G0S2, THAP9, PHF24, TRPC5, CEACAM4, TTC12, PCDH11X, CACNB2, SAMM50, E2F2, GCM2, FAM182B, ZC3H3, FES, KNL1, ACADVL, RPL21, OR7E19P, EVI5, SPG7,
RTCB, ZNF770, MFAP3, CCPG1, HS3ST3B1, PDX1, NAAA, MC3R, CYRIB, TEX12, ZKSCAN8, TMOD2, SCN9A, ZNF780B, MED12, PLPP2, LINC00115, IMPG1, TMEM8B, C11ORF48, ADRA1A, KCNK2, MRPL22, UBP1, CNOT4,
XRCC4, SYCP1, QKI, TNIK, SMIM8, CCT8L2, TRAF3, MAP3K7CL, MTOR, IMP4, PURG, ELAC1, ACAT2, DLL3, TDRD3, HEBP1, ERN2, GP6, ROPN1B, TRBV10-2, SLC16A4, WSCD2, TSPYL2, SLC25A21, ANKRD36,
ATXN7L1, INVS, MVK, MYF5, SLC4A5, TTLL5, LOC100287483, MED9, IFI16, ONECUT1, NLGN4Y, IL12RB1, SLC39A9, GPALPP1, AP1G1, TUBA8, MCAT, CMKLR1, PLAGL2, PCYT1B, GABRA4, IL1R1, DDR1-DT, GNL1, KCTD17,
GPR85, SOCS7, IL17A, GAD2, CA11, KIR2DL3, RASGRP2, ALG13, HLA-B, ZNF81, VAV1, HMGCR, CFAP43, TIMM8A, FKBP5, ITGB1, HARS1, CORT, MST1L, RREB1, BTN2A1, CEP83, TAF1B, B3GALT1, RIMS1,
STAT1, EXOC6B, PDE6A, ARHGAP28, C5AR2, PDE12, ADORA1, ENOSF1, ZNF467, NPY2R, KDM5B, SCG3, CEBPD, ZNF80, EFCAB14, FOXD2, ZNF355P, SLC4A10, KIR2DL5A, CAMK1G, IFT74, CDKN1A, ISG20L2, IQSEC2, PKD2L2,
KLHL18, SBSPON, ITIH1, PRO2964, TEKT2, MYO3A, INE1, BTF3P11, PTPRT, MAP1A, GLRX, ANAPC13, MSL2, TNP2, GRIK1, PARP1, HSD3B1, GNAZ, FAM86C1P, ANO3, ERCC4, SIGLEC1, GRM7, CCDC121, CNTN5,
KIR2DL2, NKAIN1, ATF5, ARSF, ZFP30, RFXANK, PCSK6, UPB1, PLA2G2E, EPS15L1, CRYBA1, TIMM44, ACOXL, BCO1, MT4, LRRC19, GLRA3, SCN4A, OR7C1, P2RY6, XYLB, NDST4, SAT1, GABRA2, LIN37

Down-regulated or lower (300):
AACS, ACKR5, ACP6, ACTN3, ADAM20, AGPAT4, ALDOC, ALK, ALOX15, AMMECR1, ANP32CP, AP2M1, APBB1, AQP8, ARK2N, ATAD3A, ATF2, ATRAID, BAZ1B, BMP2K, BOK, BRF1, BTK, C14ORF56, C1orf35,
C22orf46P, C3orf36, C6orf47, CACYBP, CASD1, CBX4, CCAR2, CCDC25, CCDC88A, CCN2, CCNB1, CD36, CDKL2, CDKL5, CELF3, CEMIP2, CFAP74, CHCHD7, CHFR, CHST10, CLCC1, CLCNKB, CLDN9, CNGB3, COL13A1,
COL19A1, COLEC11, CORO2B, COX8A, CPNE7, CRTC1, CRY2, CSTF2, CTAGE9, CUZD1, CYTH1, DCAF7, DCPS, DDX56, DEK, DGKQ, DMWD, DNAJC13, DPEP3, DPM2, DPYSL4, DVL1, DYNC1LI2, EIF2B1, EIF2B4,
EIF4EBP1, EIF5, ENDOU, EPB41L4B, EPHA5, ERBB3, FBN1, FBXO21, FEV, FOXB1, FOXL1, FOXM1, FRS2, FSHB, FUT5, FZD8, GABRA1, GAS8-AS1, GDF15, GHSR, GLP1R, GLP2R, GLRX3, GMPPB, GPN3,
GPR162, GPR31, GPR88, GSTM5, GTF3A, H1-0, H2AC13, H4C11, HAND2, HEYL, HNRNPA3, HOXB3, HP1BP3, HTR7P1, IGHG1, IKZF4, IL2, IPO9, ITGAE, JAK3, JPH2, KALRN, KCNC4, KCNK13, KCTD2,
KIF5C, KIFC1, KIR3DX1, KLF17P1, KLF6, KLHL25, KLK15, KMT5A, KRT32, KSR1, LASP1, LHX5, LIMK1, LOC220077, LOXL2, LRRFIP2, LRRK1, MADD, MAP3K10, MARCHF6, MARK2, MBD3, MBOAT7, ME3, MMP8,
MORN1, MOS, MPI, MRPS12, MTA2, MTHFR, MTMR1, MUC3A, MYBPC3, MYCBP2, MYL7, MYOC, NCOR2, NDUFS8, NECTIN1, NEUROD4, NGF, NKX6-1, NRG1, NT5DC3, NT5M, OMP, OPRL1, OR10C1, OSBPL10,
OTOR, OXA1L, PAGR1, PANX1, PCDHA5, PCNX2, PDE6G, PFKL, PHAF1, PHF10, PIGQ, PIWIL2, PLAA, PLCB2, PLEKHM1, PLIN1, PODXL2, POLR2L, POP5, PORCN, POU3F3, POU6F1, PPIB, PPIL6, PPP1R11,
PPP1R2C, PRMT8, PSAP, PSD4, PSMB5, PSMD7, PTDSS2, PTK2, RAB3D, RALGDS, RBMXL2, RCE1, RECQL5, RFC5, RND3, RNF38, RPL37, RPS24, RRM1, RUNX2, S100A13, SAMD4A, SAR1A, SARDH, SCAND2P,
SCCPDH, SEMA4F, SGPL1, SH3BP1, SH3BP5, SHBG, SIRAL2, SLC12A4, SLC12A6, SLC18A1, SLC25A38, SLC25A42, SLC35E2A, SLC43A3, SLC49A3, SLC5A5, SLC7A8, SLC8A2, SMG6, SOX14, SPATS2L, SPHK2, SPSB3, SSH3, SSTR1,
SSX5, ST6GALNAC4, ST8SIA2, ST8SIA4, SV2B, TAFAZZIN, TBC1D1, TBCE, TBX6, TCEA2, TCEAL4, TCF15, TEAD3, TGFB3, TIE1, TIMELESS, TIPRL, TMCO1, TMEM109, TMEM121, TNXB, TOLLIP, TPP1, TPSG1, TRIAP1,
TRMU, TRPC4AP, TSC1, TSC22D2, TSSK1B, TYMS, USP39, VWA7, WASHC4, WDR18, WDR33, WDR59, WSB1, YBX3, YWHAH-AS1, ZCCHC8, ZDHHC6, ZNF337, ZNF446, ZNF484, ZNF532, ZNF646, ZNF771, ZNF821, ZRSR2
